Organism: Homo sapiens
Source: CM4AI KOLF21J CRISPRi Gene Perturbation Atlas, Harmonizome

Up-regulated genes (255):
TMED6, TOMM20L, TMIGD1, KCNN4, MNX1, CAVIN2, YIPF7, CFAP157, SCGN, CDHR4, TFE3, PCDHGA4, CD46, F2, NYAP2, NT5C1A, DLK1, SCN3B, MMP2, GPR12, ZC3H12D, PIM2, FMOD, PCDHGA3, SPINK4,
AMER3, CTC1, JSRP1, F2RL3, ALOXE3, DBH, TMEM213, CFAP100, SLC38A4, HSPB9, LOC124906892, CYP26B1, FBP2, ZNF541, TMC2, MAB21L2, TOPAZ1, STXBP5, MFN1, KPNA7, CFAP206, SCIMP, GNLY, CCDC122, DEFB134,
SPRR2A, IFIT2, GH1, H4C13, CNNM1, QRFP, CAPS, TEX101, CIMAP2, SRGN, MTUS1, CCDC154, FBXO40, ACY3, PRODH2, HSD17B3, FAM167A, OR4N2, BMP5, TMEM71, TMEM121, OR52N5, VCX3B, GRHL2, LAMB4,
CD8A, NKPD1, TRPV5, SMAD3, ROPN1B, HBG2, IL9R, GJD2, KASH5, ADAM2, DXO, CD6, CTXND1, FPR3, SLCO1B1, IL1R1, GAREM2, SMIM43, MVK, GSTT4, HBE1, LHB, EZHIP, AOC1, VSTM2A,
HNF4A, GLYATL1B, CD27, GRM4, TRPV6, GPR65, TSSK1B, ETFB, IFIT1B, CXCR2, NR1I3, PAPOLB, GTSF1, MLIP, FOLR1, TEKT3, WDR37, VARS1, RFPL2, NPIPA9, NPIPB9, GABRR2, KRT15, MPL, GDF10,
CCR9, ADGB, CTU2, MZB1, GREM1, EXOC3L1, HESX1, TDRD6, SLC22A25, STX11, TLR5, BTNL9, TNS3, VWF, RIMBP2, SLC22A6, ISM2, CBR1, ZNF575, DMBX1, C2orf76, TRPA1, SAXO5, FGF18, CARD6,
FAM81B, PNMA6F, TBX20, MAP1LC3C, NRAP, RNF17, MARCO, SAE1, PDE10A, ASIC4, FOSB, SLC22A7, APP, CAMLG, L3MBTL4, FIBCD1, SIM1, IL1A, NACAD, OCSTAMP, MTIF2, CCR6, GPR183, TRIR, NMUR1,
LMO2, KCNJ8, BRINP3, CYS1, FGL2, PKD1L2, GPD1, H2AP, CCNYL1, DAO, GLOD5, SUN3, FOXJ1, CTXND2, SLC23A3, GJB3, SDR16C5, CREG1, OR56A3, REL, MEIS1, ZNF571, CPHXL, LAPTM5, TPR,
ADCYAP1, FER1L6, MAP4K4, GC, PGA5, NOTCH2NLA, IZUMO3, PPP1R3B, AMH, CFP, GRHPR, MS4A2, EPGN, SPACA5, CA10, ADAMTSL2, WDR87, DSC1, MANEAL, TAF6, IL22RA1, AKNA, EPCIP, PSMA8, H1-2,
RAET1E, SPINK1, KMT2B, ADAD2, FRMD7, OR1N2, CASP4, ASB5, OR5A1, PRMT6, PCDHGA7, ENDOU, PRM1, ODF1, OR10A2, TRPC5OS, RGS7, TOX2, LHX5, LST1, SPRR1B, NPPA, P2RY2, SERINC4, KCNE2,
FGF5, SLC46A2, B3GNT9, MYCT1, LRRK2

Silenced gene: HDX
